Set: 7d ETN
Species: Rattus norvegicus
Database: Enrichr library TG GATES 2020
Set type: genes differentially expressed in rat or human cells and tissues after a compound
Resource: https://toxico.nibiohn.go.jp/english/

Genes (103):
- Acmsd (aminocarboxymuconate semialdehyde decarboxylase)
- Acot2 (acyl-CoA thioesterase 2)
- Acot3 (acyl-CoA thioesterase 3)
- Acot4 (acyl-CoA thioesterase 4)
- Acsf2 (acyl-CoA synthetase family member 2)
- Afdn (afadin, adherens junction formation factor)
- Akr1b7 (aldo-keto reductase family 1, member B7)
- Aldh6a1 (aldehyde dehydrogenase 6 family, member A1)
- Angptl4 (angiopoietin-like 4)
- Api5 (apoptosis inhibitor 5)
- Apob (apolipoprotein B)
- App (amyloid beta precursor protein)
- Por (cytochrome p450 oxidoreductase)
- Arhgap1 (Rho GTPase activating protein 1)
- Atl3 (atlastin GTPase 3)
- Atosa (atos homolog A)
- C7h12orf75 (similar to human chromosome 12 open reading frame 75)
- Ccdc117 (coiled-coil domain containing 117)
- Cdh17 (cadherin 17)
- Ceacam1 (CEA cell adhesion molecule 1)
- Chpf2 (chondroitin polymerizing factor 2)
- Cidea (cell death-inducing DFFA-like effector a)
- Cirbp (cold inducible RNA binding protein)
- Cish (cytokine inducible SH2-containing protein)
- Cpa3 (carboxypeptidase A3)
- Crot (carnitine O-octanoyltransferase)
- Csrp2 (cysteine and glycine-rich protein 2)
- Dapk1 (death associated protein kinase 1)
- Ddx17 (DEAD-box helicase 17)
- Ddx3x-ps1 (DEAD-box helicase 3, X-linked, pseudogene 1)
- Dpy19l3 (dpy-19 like C-mannosyltransferase 3)
- Duoxa1 (dual oxidase maturation factor 1)
- Dusp1 (dual specificity phosphatase 1)
- Eci1 (enoyl-CoA delta isomerase 1)
- Ednra (endothelin receptor type A)
- Efna1 (ephrin A1)
- Enpp5 (ectonucleotide pyrophosphatase/phosphodiesterase family member 5)
- Eprs1 (glutamyl-prolyl-tRNA synthetase 1)
- Esrrg (estrogen-related receptor gamma)
- Eva1a (eva-1 homolog A, regulator of programmed cell death)
- Fyttd1 (forty-two-three domain containing 1)
- G0s2 (G0/G1switch 2)
- Gadd45g (growth arrest and DNA-damage-inducible, gamma)
- Gmps (guanosine monophosphate synthase)
- Grem2 (gremlin 2, DAN family BMP antagonist)
- Hdhd2 (haloacid dehalogenase-like hydrolase domain containing 2)
- Hectd1 (HECT domain E3 ubiquitin protein ligase 1)
- Hhex (hematopoietically expressed homeobox)
- Hsdl2 (hydroxysteroid dehydrogenase like 2)
- Il1r1 (interleukin 1 receptor type 1)
- Il7 (interleukin 7)
- Ireb2 (iron responsive element binding protein 2)
- Irf2bpl (interferon regulatory factor 2 binding protein-like)
- Jun (Jun proto-oncogene, AP-1 transcription factor subunit)
- LOC100912151
- Lurap1l (leucine rich adaptor protein 1-like)
- Magi3 (membrane associated guanylate kinase, WW and PDZ domain containing 3)
- Manea (mannosidase, endo-alpha)
- Mapk9 (mitogen-activated protein kinase 9)
- Mars1 (methionyl-tRNA synthetase 1)
- Myc (MYC proto-oncogene, bHLH transcription factor)
- Nceh1 (neutral cholesterol ester hydrolase 1)
- Nedd4l (NEDD4 like E3 ubiquitin protein ligase)
- Nr5a2 (nuclear receptor subfamily 5, group A, member 2)
- Nrbp2 (nuclear receptor binding protein 2)
- Nsf (N-ethylmaleimide sensitive factor, vesicle fusing ATPase)
- Ppat (phosphoribosyl pyrophosphate amidotransferase)
- Ppp3r1 (protein phosphatase 3, regulatory subunit B, alpha)
- Pptc7 (protein phosphatase targeting COQ7)
- Prlr (prolactin receptor)
- Ptgr2 (prostaglandin reductase 2)
- Ptpa (protein phosphatase 2 phosphatase activator)
- Ptprk (protein tyrosine phosphatase, receptor type, K)
- Pus3 (pseudouridine synthase 3)
- Rab30 (RAB30, member RAS oncogene family)
- Rad51b (RAD51 paralog B)
- Rarb (retinoic acid receptor, beta)
- Rdx (radixin)
- Rgs16 (regulator of G-protein signaling 16)
- Rhof (ras homolog family member F, filopodia associated)
- RT1-CE16 (RT1 class I, locus CE16)
- Rtn4 (reticulon 4)
- Slc35a3 (solute carrier family 35 member A3)
- Slc38a2 (solute carrier family 38, member 2)
- Sltm (SAFB-like, transcription modulator)
- Snx8 (sorting nexin 8)
- Sptbn1 (spectrin, beta, non-erythrocytic 1)
- St6galnac4 (ST6 N-acetylgalactosaminide alpha-2,6-sialyltransferase 4)
- Sult2a6 (sulfotransferase family 2A, dehydroepiandrosterone (DHEA)-preferring, member 6)
- Sync (syncoilin, intermediate filament protein)
- Tent4a (terminal nucleotidyltransferase 4A)
- Tmem47 (transmembrane protein 47)
- Tnfrsf9 (TNF receptor superfamily member 9)
- Tram1 (translocation associated membrane protein 1)
- Trib1 (tribbles pseudokinase 1)
- Trim23 (tripartite motif-containing 23)
- Txnrd1 (thioredoxin reductase 1)
- Uggt1 (UDP-glucose glycoprotein glucosyltransferase 1)
- Vps41 (VPS41 subunit of HOPS complex)
- Wsb1 (WD repeat and SOCS box-containing 1)
- Xiap (X-linked inhibitor of apoptosis)
- Zfp68 (zinc finger protein 68)
- Zswim1 (zinc finger, SWIM-type containing 1)
